GPR37 knockdown 96h A375
Homo sapiens, Enrichr library L1000 Kinase and GPCR Perturbations

Set type: genes differentially expressed after knockdown, knockout, mutation or overexpression of the named gene
Resource: https://clue.io/

Up-regulated or higher (300):
DGCR6L, LUZP4, CA7, GPX5, PODNL1, TRMO, KLHL18, ASIC1, DAB1, FRMD4B, WSCD2, LINC01711, SYDE1, CNNM2, MED27, SLC66A2, KLHL22, ZBTB40, PCDHGA8, SLC16A8, APOA4, GP6, ANKZF1, DAGLA, GPR12,
MOCS1, MEOX2, PRKACA, NPY6RP, MT4, NENF, NDUFB8, SLC12A4, STN1, OR1D2, CDC40, RPS27A, OR52A1, ZBTB22, FAM66D, AGGF1, CST8, SLC14A2, TTTY15, NR4A3, AMPD2, ADAMTS6, B4GALT7, KIAA1654, EDA,
MYO9B, SLC45A2, RAPGEF3, TSPAN8, KCNA4, PHC3, SWAP70, ZNF44, SEMA6A, TRPV5, ZNF721, KIF5C, TUBA4B, SIRT3, NCALD, PLCH2, PIDD1, COLQ, ADTRP, FKBP6, PHOX2B, RPL26L1, DDX46, WNT16, PPP1R37,
CRH, RPS6, PPIEL, ATP5PB, NPFF, DKFZP547G183, NGB, GDAP1, SPSB1, ZNF669, KLRD1, EGR1, POLR1B, DLEC1, CLDN11, SIRPB1, HTR1A, TRIP12, TAOK1, NEURL1, ITSN2, TMPRSS5, VPS11, NOP14-AS1, INPP5F,
SPN, MYCNOS, NIPSNAP2, BEST1, ADAM5, MSH3, VPS37B, NGRN, ZNF3, ART1, B3GALT4, CHAT, SNAPC3, LMBR1L, RPL5, LOC79999, RGS12, ZMYM5, TNK2, ATPAF2, GJB4, GOLGA1, ATG10, TTC21B, HFE,
DOCK1, TMEM212, KIR3DL1, KIN, CLCN5, ALDOAP2, IL3, VPS4B, SPAG11B, ZNF274, CCDC28A, P2RY13, FAM106A, IL33R, CPVL, MAGEA4, SBNO1, ALPG, TUBG2, RPL13, UBQLN4, CFAP69, SCUBE3, KIR2DL1, KRT33B,
TRMT1, VPS50, STX7, CPLANE2, ZNF324B, ILRUN, CANT1, OR2B6, RPS3A, INKA2, SLC25A30, FBXW12, PGRMC2, PENK, PIK3R4, RPSA, CSGALNACT1, SULT4A1, NEUROG2, GLB1L, SMC6, PRAME, ENTREP2, MAN1B1, RARRES1,
PTCH2, PLEKHA1, ZNF160, IBA57, EFNA3, MED9, TP63, SLC27A2, MKRN3, HSD17B4, ZNF337, KCNA2, KSR1, TMED7, PLXNB1, NOL7, MAP1S, CLCN4, YJU2B, ZNF79, DOCK6, KIR2DS2, RIMS2, BAIAP2, PLCB3,
RRP12, CRIP1, RUBCNL, VPS35L, IFNA21, ARFGEF2, ABCC9, IFNA14, LBP, TEP1, LOC644450, FYB1, PLA2G15, UFSP2, PCDHGA11, LRRC31, OR7C1, N4BP1, ZNF14, RBFA, SPTAN1, INPP5D, SS18, MAP4K3, HOXC6,
PRPH2, ZC3H7B, POU2F2, SEMA6D, MGAT3, BRF1, OSM, TIGAR, TSHZ2, MAL, SREK1, DEFB1, TUBGCP2, TSHB, ZNF277, TSPY1, TARS2, WASL, SIRAL2, DYNC2I1, RPS23, CD84, ATP6V1F, ST3GAL5, FRS3,
RPL39, EBLN2, HOXD9, HCN2, ADAP2, SNHG32, NAIP, PLK3, RPS27, RUFY3, KANSL3, SORT1, DLX6, LMAN2, ERCC4, SIGLEC7, STC2, RSU1, CCDC92, KCTD17, HOXB6, BTBD18, DHX57, KIF25-AS1, SELL,
ANGPTL8, GFRA4, TMT1A, TBX19, GUCA1B, DAPP1, DYNLT3, CLCC1, ZMAT3, LOC100131510, TRPV4, HOXB5, H6PD, ARPC2, APBB3, HTR1E, KLHL28, PCDH12, PTENP1, TBC1D29P, HIVEP1, EXOSC2, OR2S2, UTY, CRLF2

Down-regulated or lower (300):
GNA11, LIM2, CASP2, TAF4, CD96, CA1, EMC1, RAB11B, LOC100127886, STUB1, MAD2L1, PNMA1, ADAM9, RPS2, EPN2, DDX6, CNOT1, RAP2A, HKDC1, ABHD17A, RNFT2, JMJD6, FEN1, SLC35D1, HHIPL2,
COX6A2, YY2, KAT2B, OSBPL10, SLC22A6, PTPRCAP, ARPP19, RPUSD2, SCLY, MSH6, LINC00588, HYAL3, CPE, RFWD3, TLCD3A, KIF18A, ACTA2, AGMAT, TMEM209, HTR1D, ZFP64, MAPK6, GLMN, IPO9, CHMP7,
TMEM176B, ERBB2, PUF60, CNGA3, TRA2B, PEG10, SEC24B, NCOR1, MYH7, IGHD, MFF, KIF11, CRYBA2, ALOXE3, CCDC70, PHF8, CTSF, RPL3L, ARHGEF5, DLG4, ASF1B, CPTP, ANKRD17, POGLUT2, HOXB9,
TATDN2, OIP5, CHRNA5, PLOD3, STAP1, FGD1, ITGB4, AGAP1, JMJD4, PATZ1, ACO1, PAX7, EIF2B4, MST1R, ICE1, ITGAL, INTS14, PLK4, HDAC6, PPP5C, PSMC3, ANKRD2, COMMD4, ABL1, FABP4,
CEBPB, PEX5, MTA1, ZNF639, CARHSP1, SPINT1, TAOK2, CASP10, B4GALT3, PRPSAP2, USP6NL, LPCAT3, PHF2, ALG13, DNAAF8, MIS18BP1, ABHD3, LRAT, ABHD17B, AKAP7, MEIS2, CA5B, CTPS2, SCN4A, B9D1,
ETF1, NLGN4Y, BUB1, GIMAP6, TADA2A, PRDX6, MTA2, ELF1, RBM3, STAB2, FKRP, MBD4, MSX2, DNAJA2, BMP3, SLC25A20, HLA-E, COX11, CIAO2B, FYN, PCBP1, APOC1, FOXJ3, NR2F6, MYL3,
CA2, ANAPC5, CDK3, PDCL, EFNA2, KRT37, PPP1R12A, PLEKHA5, TBC1D13, EPM2AIP1, ABCC8, SMURF2, RNF121, NCKIPSD, GNPTAB, ZFPL1, SAP30L, PLP2, IFIT3, WDR25, SMG9, EGF, ARPC4, PTPRE, PTMS,
JADE2, PKP3, MON2, AMDHD2, MFAP3, MTDH, HDAC4, PHF10, LMO3, PPRC1, PANX1, PYCR3, MPC2, RETREG1, PCMT1, TMC7, C1orf159, P2RX5, PDZK1, RECQL, UCP3, VPS4A, WASHC5, ALDH1B1, ASB1,
CENPO, LIPE, SLC7A5, TMSB10, GPR135, SH2D3A, CLEC2B, BCAS4, WASHC4, GMCL1, ETV2, C1orf56, LUM, HACD1, EMCN, TRIM14, LCK, AMMECR1, OTUD7B, ZWILCH, GPC4, LSM5, MYH6, ZNF532, BSG,
CELF1, HIRIP3, KIF1C, PCDHB17P, SYT1, LLGL2, ATP2C1, KCNG1, TRIM15, TASOR, PLAUR, PRICKLE3, DIPK1A, BPNT2, ARFRP1, EPN3, SNX17, NEB, UGT8, XK, ASAP3, PIGN, ERCC6L, FKBP4, A1CF,
SNRNP27, CCNE1, TRIM2, CDC7, TRIP13, XPO7, SGCG, SACK1E, CACTIN, KIF3C, TCF3, ARHGEF28, MIS12, CPA1, AP1G1, SNTB2, PAXBP1, FAAP100, H3C1, CELA3A, CDC20, SHLD2, TIAM1, MAN2C1, ASPM,
ZBTB7C, DUS2, SLC29A3, TIA1, HDGF, GPNMB, NKX2-5, OPN3, CYTH1, RNF41, SOX13, PAPOLB, ISCA1, RPS6KC1, CNOT7, C8A, NOP10, PSMD7, BRCA1, NCBP1, SLC35E2A, AIDA, SNX10, SAA3P, PLEKHH3
